# CPC001 PC3 24H-lfm-a12-10.0

Organism: Homo sapiens
Source: Enrichr library LINCS L1000 Chem Pert
Set type: genes differentially expressed after treatment with a drug or compound
Resource: https://clue.io/

Up-regulated or higher (13):
CCDC144A, DUSP7, ABCE1, CRY2, ITGBL1, PSMG1, MAP4K5, CD40, TCP11L1, ASPN, TG, ABCB4, CRB1

Down-regulated or lower (18):
- PRKACA (protein kinase cAMP-activated catalytic subunit alpha)
- AGFG2 (ArfGAP with FG repeats 2)
- BABAM2 (BRISC and BRCA1 A complex member 2)
- TNIP1 (TNFAIP3 interacting protein 1)
- PYGL (glycogen phosphorylase L)
- ERN1 (endoplasmic reticulum to nucleus signaling 1)
- CISD1 (CDGSH iron sulfur domain 1)
- ZSCAN18 (zinc finger and SCAN domain containing 18)
- ZNHIT6 (zinc finger HIT-type containing 6)
- RFC2 (replication factor C subunit 2)
- IL1R1 (interleukin 1 receptor type 1)
- BZW1 (basic leucine zipper and W2 domains 1)
- LDAH (lipid droplet associated hydrolase)
- DAXX (death domain associated protein)
- ZSCAN2 (zinc finger and SCAN domain containing 2)
- NPEPL1 (aminopeptidase like 1)
- KXD1 (KxDL motif containing 1)
- EZH2 (enhancer of zeste 2 polycomb repressive complex 2 subunit)
